metformin
Homo sapiens, DSigDB

Evidence: expression signature from Connectivity Map microarrays

Down in HL60 cells (16):
- POLR2J3 (RNA polymerase II subunit J3)
- LOC100653061
- GNL3L (G protein nucleolar 3 like)
- POLR2J4 (RNA polymerase II subunit J4 (pseudogene))
- PRRG4 (proline rich and Gla domain 4)
- POLR2J2 (RNA polymerase II subunit J2)
- ZNF652 (zinc finger protein 652)
- ATM (ATM serine/threonine kinase)
- RNF125 (ring finger protein 125)
- GUSBP3 (GUSB pseudogene 3)
- GUSBP9 (GUSB pseudogene 9)
- PDAP1 (PDGFA associated protein 1)
- GINS4 (GINS complex subunit 4)
- UPK3BL1 (uroplakin 3B like 1)
- LRRC37A3 (leucine rich repeat containing 37 member A3)
- SH2D3C (SH2 domain containing 3C)

Up in HL60 cells (2):
- GNA13 (G protein subunit alpha 13)
- APP (amyloid beta precursor protein)

Down in MCF7 cells (3):
CHMP2B, KTN1, PSMC6

Up in MCF7 cells (7):
- SCD5 (stearoyl-CoA desaturase 5)
- TCF3 (transcription factor 3)
- LINC00273 (long independently transcribed non-coding RNA 273)
- RPL14 (ribosomal protein L14)
- H3-3A (H3.3 histone A)
- RPS11 (ribosomal protein S11)
- RPLP2 (ribosomal protein lateral stalk subunit P2)

Up in PC3 cells (1):
- IFITM1 (interferon induced transmembrane protein 1)
